# NVP-BHG712_NCI-H2347

Organism: Homo sapiens
Source: Harmonizome dataset Tahoe Therapeutics Tahoe 100M Perturbation Atlas
Set type: drug perturbation
Association: gene-drug perturbation associations by differential expression of gene following drug perturbation
Measurement: gene expression by RNA-seq

NVP-BHG712 perturbation in NCI-H2347 cell line (Tahoe Therapeutics)

Increased expression (100):
HSP90AA1, HSP90B1, HSPA5, ACTG1, HSP90AB1, LAMB3, NDRG1, ARRDC3, PLEC, RPS3, LOC112694756, HNRNPH1, HSPA8, RACK1, EEF2, DSPP, IGFBP3, ANXA2, BHLHE40, PPP1R15A, TMSB4X, CANX, MYH9, SLC38A1, NFKBIA,
DDIT4, NPM1, AHNAK, LAMC2, HLA-C, RPS17, EGR1, MT2A, EIF4H, HNRNPDL, RPL19, HNRNPA2B1, AHNAK2, RPS12, PARP14, ISG15, PRRC2C, ALCAM, RPL7, RPL18, ENO1, YBX1, ELL2, DDX5, HSPD1,
DDX60, GBE1, ABTB2, TPM3, YWHAZ, STAT1, HSPA1A, TXNRD1, SRRM2, TACSTD2, HMGB2, FN1, RSRC2, LDHA, RPL36, PLOD2, FAM13A, JUN, NACA, MX1, BRD2, HIVEP2, NFKB1, SQSTM1, PDIA4,
SPTBN1, TNIP1, GOLGB1, SERPINB1, INTS6, OAS3, HDAC9, EIF1, SF3B1, ATP1B1, HSPH1, BNIP3L, MKI67, SGMS2, FOS, AP2M1, KLF10, SPTAN1, SH3KBP1, TNFRSF10B, PLAU, RPL5, RPS4X, RPL4, BIRC3

Decreased expression (100):
- GAPDH (glyceraldehyde-3-phosphate dehydrogenase)
- POTEF (POTE ankyrin domain family member F)
- PTMA (prothymosin alpha)
- LPP (LIM domain containing preferred translocation partner in lipoma)
- MYO6 (myosin VI)
- RPS23 (ribosomal protein S23)
- TPT1 (tumor protein, translationally-controlled 1)
- SMURF1 (SMAD specific E3 ubiquitin protein ligase 1)
- S100A10 (S100 calcium binding protein A10)
- MDK (midkine)
- ERBIN (erbb2 interacting protein)
- WSB1 (WD repeat and SOCS box containing 1)
- LY6E (lymphocyte antigen 6 family member E)
- EXT1 (exostosin glycosyltransferase 1)
- IFI27 (interferon alpha inducible protein 27)
- NPEPPS (aminopeptidase puromycin sensitive)
- FAM3C (FAM3 metabolism regulating signaling molecule C)
- RBPJ (recombination signal binding protein for immunoglobulin kappa J region)
- CD2AP (CD2 associated protein)
- RPS24 (ribosomal protein S24)
- UBE2H (ubiquitin conjugating enzyme E2 H)
- ITCH (itchy E3 ubiquitin protein ligase)
- RPL35A (ribosomal protein L35a)
- STRN3 (striatin 3)
- TMSB10 (thymosin beta 10)
- GOLGA4 (golgin A4)
- GNAS (GNAS complex locus)
- PTPN12 (protein tyrosine phosphatase non-receptor type 12)
- HLA-B (major histocompatibility complex, class I, B)
- TMEM165 (transmembrane protein 165)
- SMURF2 (SMAD specific E3 ubiquitin protein ligase 2)
- WASF2 (WASP family member 2)
- TRIO (trio Rho guanine nucleotide exchange factor)
- MDM2 (MDM2 proto-oncogene)
- RPL36A (ribosomal protein L36a)
- SETD5 (SET domain containing 5)
- EPS8 (EGFR pathway substrate 8, signaling adaptor)
- SRPK2 (SRSF protein kinase 2)
- NUCKS1 (nuclear casein kinase and cyclin dependent kinase substrate 1)
- RPL15 (ribosomal protein L15)
- KMT2C (lysine methyltransferase 2C)
- KHDRBS1 (KH RNA binding domain containing, signal transduction associated 1)
- RPS25 (ribosomal protein S25)
- FBXO34 (F-box protein 34)
- UBE2E1 (ubiquitin conjugating enzyme E2 E1)
- PTK2 (protein tyrosine kinase 2)
- RPL8 (ribosomal protein L8)
- PPP2R5E (protein phosphatase 2 regulatory subunit B'epsilon)
- ARID4B (AT-rich interaction domain 4B)
- S100A6 (S100 calcium binding protein A6)
- P4HB (prolyl 4-hydroxylase subunit beta)
- RCOR1 (REST corepressor 1)
- ZFAND6 (zinc finger AN1-type containing 6)
- UBC (ubiquitin C)
- WAC (WW domain containing adaptor with coiled-coil)
- LIMCH1 (LIM and calponin homology domains 1)
- MAP3K13 (mitogen-activated protein kinase kinase kinase 13)
- UBE2D3 (ubiquitin conjugating enzyme E2 D3)
- KRT8 (keratin 8)
- RPS15 (ribosomal protein S15)
- CCNL1 (cyclin L1)
- KDM5B (lysine demethylase 5B)
- STAT3 (signal transducer and activator of transcription 3)
- PTBP3 (polypyrimidine tract binding protein 3)
- CNOT2 (CCR4-NOT transcription complex subunit 2)
- MCU (mitochondrial calcium uniporter)
- ACBD3 (acyl-CoA binding domain containing 3)
- FNDC3B (fibronectin type III domain containing 3B)
- UBE2D2 (ubiquitin conjugating enzyme E2 D2)
- RNF145 (ring finger protein 145)
- DHX15 (DEAH-box helicase 15)
- BCL2L1 (BCL2 like 1)
- ARHGAP20 (Rho GTPase activating protein 20)
- H3-3B (H3.3 histone B)
- RBM25 (RNA binding motif protein 25)
- RPS29 (ribosomal protein S29)
- CTNND1 (catenin delta 1)
- CTSD (cathepsin D)
- BMPR2 (bone morphogenetic protein receptor type 2)
- FBXL20 (F-box and leucine rich repeat protein 20)
- ZNF148 (zinc finger protein 148)
- ATP5F1B (ATP synthase F1 subunit beta)
- RPL28 (ribosomal protein L28)
- MICAL3 (microtubule associated monooxygenase, calponin and LIM domain containing 3)
- PALS1 (protein associated with LIN7 1, MAGUK p55 family member)
- HSPB1 (heat shock protein family B (small) member 1)
- RALA (RAS like proto-oncogene A)
- BASP1 (brain abundant membrane attached signal protein 1)
- SPRED2 (sprouty related EVH1 domain containing 2)
- PGBD5 (piggyBac transposable element derived 5)
- CYRIB (CYFIP related Rac1 interactor B)
- FUT8 (fucosyltransferase 8)
- ADAM9 (ADAM metallopeptidase domain 9)
- TMEM263 (transmembrane protein 263)
- RPLP2 (ribosomal protein lateral stalk subunit P2)
- FBXO32 (F-box protein 32)
- SREK1 (splicing regulatory glutamic acid and lysine rich protein 1)
- FRMD5 (FERM domain containing 5)
- KPNB1 (karyopherin subunit beta 1)
- MAML2 (mastermind like transcriptional coactivator 2)
